PARK7
Homo sapiens, CM4AI KOLF21J CRISPRi Gene Perturbation Atlas, Harmonizome

Up-regulated genes (218):
AADACL4, ABCB11, ACKR1, ADCY5, ADGRA3, ADH1B, AGAP2, AIFM3, ANAPC10, ANGPTL3, ANKRD34A, ANLN, APOC4, APOL6, ART1, ASCL2, AZIN2, B4GALNT1, BLNK, BPIFC, BTNL8, C20orf202, C2orf66, C8orf89, CALHM5,
CASP4, CCDC38, CCNA1, CD79A, CD80, CDKN2B, CEP70, CES4A, CFAP97D1, CFP, CHRFAM7A, CLEC1A, CLXN, CNNM3, CNTNAP4, COXFA4, CPN2, CRHBP, CROCC2, CSAG1, CST1, CST7, CTXN2, CYP2E1, DDX4,
DHX29, DLD, DMRT1, DNAI7, DOK7, DSC1, ECM1, ENDOU, EOMES, ERGIC3, ESYT1, EVPL, FAIM2, FAM167A, FAM90A11, FBXL20, FCHSD1, FGGY, FMNL2, FMR1NB, FOXC2, FOXG1, FPR2, FPR3, GABRE,
GARNL3, GBP3, GPR26, GPR85, GRINA, GTSF1, H2BC11, H2BC3, HLA-G, HNF1B, HSPA2, HTR1E, HUS1B, IGFBP1, IL12A, IL17REL, IL22RA1, INSYN1, IRX5, ITSN1, KBTBD2, KCNF1, KCNK15, KIAA1328, KIF18B,
KIF7, KIR2DL4, KLHL31, LCN10, LGALS3BP, LHX5, LHX6, LITAFD, LMX1A, LRRC25, LRRC59, LST1, MAGED4, MANSC1, MC1R, MED6, METTL27, MFSD12, MIA, MICU1, MIP, MMP10, MRPS6, MS4A12, MS4A13,
MS4A4A, MSGN1, MSLN, MTCL3, MYH7B, MYOM3, NAPSA, NFYB, NIM1K, NKX2-4, NOP10, NPC1L1, NPPA, NTSR1, NUTM2A, OR10A6, OR2A7, OR6F1, OSTN, P2RX3, PAX4, PAX5, PAX6, PCDHB12, PCDHGC4,
PHIP, PHLDB2, PIGZ, PLAAT4, PLSCR5, PPFIA3, PPM1H, PRH2, PROX2, PRTFDC1, PSMA8, PSPN, PTGER2, PXT1, RAB30, RGPD4, RGS8, RIOK2, ROM1, RSPH4A, RXRG, SAA4, SAG, SCGN, SDR9C7,
SERINC5, SERPINB12, SERPIND1, SEZ6, SHC4, SIGLEC7, SIX2, SLC22A16, SLC28A3, SMIM45, SNX12, SOX18, SPATA4, SPATC1L, SPATS1, SPI1, STK17B, SZRD1, TACR2, TAF7L, TBC1D26, TDO2, TDRD5, TEKT5, TEX38,
TINF2, TMEM62, TMEM87A, TNFAIP6, TRIM15, TRIP10, TRPM5, TTLL8, TXNL4B, TYR, UBE2F, UGGT2, UHRF2, UNC13D, URAD, VAX2, YPEL4, ZNF177
